Organism: Homo sapiens
Source: Enrichr library LINCS L1000 Chem Pert
Set type: genes differentially expressed after treatment with a drug or compound
Resource: https://clue.io/

Up-regulated or higher (52):
- ALDH5A1 (aldehyde dehydrogenase 5 family member A1)
- ASAP2 (ArfGAP with SH3 domain, ankyrin repeat and PH domain 2)
- ATP2B1 (ATPase plasma membrane Ca2+ transporting 1)
- CA2 (carbonic anhydrase 2)
- CAV2 (caveolin 2)
- CCL20 (C-C motif chemokine ligand 20)
- CD9 (CD9 molecule)
- CETN2 (centrin 2)
- CFB (complement factor B)
- CHST1 (carbohydrate sulfotransferase 1)
- COL1A2 (collagen type I alpha 2 chain)
- COL9A3 (collagen type IX alpha 3 chain)
- CXCL5 (C-X-C motif chemokine ligand 5)
- DNAJC12 (DnaJ heat shock protein family (Hsp40) member C12)
- E2F2 (E2F transcription factor 2)
- EIF5A (eukaryotic translation initiation factor 5A)
- FKBP1B (FKBP prolyl isomerase 1B)
- G0S2 (G0/G1 switch 2)
- GPM6A (glycoprotein M6A)
- IFI6 (interferon alpha inducible protein 6)
- IGFBP2 (insulin like growth factor binding protein 2)
- IL1RN (interleukin 1 receptor antagonist)
- ITGA3 (integrin subunit alpha 3)
- KDELR3 (KDEL endoplasmic reticulum protein retention receptor 3)
- LAPTM5 (lysosomal protein transmembrane 5)
- LTA4H (leukotriene A4 hydrolase)
- MLF1 (myeloid leukemia factor 1)
- MMD (monocyte to macrophage differentiation associated)
- MYO6 (myosin VI)
- NMU (neuromedin U)
- NTS (neurotensin)
- NUCB1 (nucleobindin 1)
- OSBPL10 (oxysterol binding protein like 10)
- PAPSS1 (3'-phosphoadenosine 5'-phosphosulfate synthase 1)
- PLPP2 (phospholipid phosphatase 2)
- PPBP (pro-platelet basic protein)
- PRKAR2B (protein kinase cAMP-dependent type II regulatory subunit beta)
- RDH11 (retinol dehydrogenase 11)
- RGS10 (regulator of G protein signaling 10)
- RTN1 (reticulon 1)
- RUBCNL (rubicon like autophagy enhancer)
- SEMA3A (semaphorin 3A)
- SERPINA3 (serpin family A member 3)
- SERPINE2 (serpin family E member 2)
- STEAP1 (STEAP family member 1)
- SULT1C2 (sulfotransferase family 1C member 2)
- TMEM158 (transmembrane protein 158)
- TPGS2 (tubulin polyglutamylase complex subunit 2)
- TPM2 (tropomyosin 2)
- TRIM2 (tripartite motif containing 2)
- UBE2E3 (ubiquitin conjugating enzyme E2 E3)
- WFDC2 (WAP four-disulfide core domain 2)

Down-regulated or lower (111):
TGIF1, TBP, TIPARP, AQP1, ZNF217, CD99, IER5, ARL4A, BAMBI, SLC3A2, PTGER4, SCGB2A2, EGFR, MAFB, RAP2B, TOB2, TFAP2C, BHLHE40, FOSL1, ZC3HAV1, HNRNPA0, IER2, HERPUD1, EIF5A, ADRB2,
HMOX1, IGKV4-1, PLK1, WEE1, ATF3, DLC1, MYLIP, KRT7, ZFP36L2, MYC, CBR3, CYP1B1, CDKN1B, KEAP1, APOLD1, SPATA2, YWHAE, GPR171, VGLL4, C6orf62, KLF10, ACTA2, HEG1, SLC7A8, DSP,
CITED2, DUSP1, SLC5A3, PLAGL2, LRIF1, KDM2A, BAG3, RAE1, EIF5, ZFAND5, BTG1, TSC22D2, CDC25A, SLC30A1, CRISP3, TES, MED17, YTHDF1, GSPT2, PLPP3, ETS2, FASTKD5, GNAS, SGK1, AURKA,
MARCKS, DUSP5, JUN, TAGLN, NFATC3, MAT2A, ADO, HILPDA, CEBPA, NET1, PROM1, NRIP1, ABL1, TBX3, ADM, SUV39H1, AUTS2, DDIT4, SERTAD2, MCL1, EIF4B, DNAJB1, SMAD7, NFKBIA, MAFF,
RBM15, GLIPR1, AHR, NUP62, RHOB, DDX28, MSL2, CEBPB, NFIL3, AKAP8, XBP1

Gene list: LJP006 LNCAP 3H-AZD-5438-10
